Organism: Homo sapiens
Source: Enrichr library LINCS L1000 Chem Pert
Set type: genes differentially expressed after treatment with a drug or compound
Resource: https://clue.io/

Up-regulated or higher (51):
DCAF6, TPD52L1, MDH1, IGFBP2, DYNLT3, SPG11, EIF5A, PIK3C2B, IFITM1, MDFIC, GULP1, SNX10, COG5, COL1A2, RNF130, LIMCH1, TSPAN12, MAOA, CRABP2, ACOT13, GPX3, ATP2A3, KRT8, KDELR3, MRPL40,
GUSBP3, SCD, ADGRF5, MXRA5, ATP2B4, HIBCH, TFPI2, ME1, ASNS, NUPR1, TSPAN13, PYCR1, GALNT12, REEP1, RBM3, ENOSF1, CETN3, QPRT, RBP1, CP, SULT1A1, PBX1, PFKM, CYB561, HMGN5,
POLG2

Down-regulated or lower (194):
PTGER4, BAG3, PHLDA2, TOB2, PNMA1, ICAM1, CHD1, SIK1, AREG, NR4A3, CXCL3, SMOX, PELO, LDLR, NXT1, DUSP5, CKS2, CHIC2, MYC, NTRK2, TOB1, BTG2, SRGN, PDGFA, FEM1B,
ZFP36L2, CD24, SOX4, DST, DUSP1, CLP1, PHLDA1, TGIF1, ATF3, CCL5, AHR, NUP153, THBS1, NFKBIA, NR4A2, SPHK1, UPP1, RGS2, PDE4B, NUP98, TSC22D2, TM4SF1, EHD1, MAFF, DDIT4,
GADD45A, ARID4B, CDKN2AIP, DUSP4, NFIL3, CRY1, SERPINB2, MAT2A, RBM7, SLC38A1, SGK1, THBD, KLHL9, RRAS2, LMNA, DUSP6, YTHDF2, GTF2B, FHL2, CXCL14, KLHL21, GSPT2, FOXO1, DDX21, ZC3H12A,
PELI1, SLC38A2, ISG20, FASTKD5, WEE1, SERTAD2, RCAN1, TNFAIP3, EIF5, IER5, KRT15, MED17, CCN1, PTX3, DAXX, IER3, RAP2B, ZCCHC2, SCGB1D2, VEGFA, AMIGO2, BIRC2, HOXA5, SPRY2, FOSL1,
SMAD3, ETS2, RRS1, SIRT1, FN1, KYNU, GEM, ELF1, DNAJB1, HSPA6, DUSP7, BIRC3, KRT14, PER2, ZFP36, SMAD7, RNF138, SERPINA1, ZNF217, TFAP2A, MCL1, TACSTD2, PLK2, ADNP, PFKFB3,
GAREM1, TIPARP, BTG1, FADD, CDC25A, CCL20, ABL1, HES1, ADO, CXCL1, CBLB, CDK17, YTHDF1, CEBPB, VEZF1, KRT6B, MIR22HG, ARL4A, MARCKS, CEBPG, CDC42EP4, ARID5B, CDKN1B, NAMPT, SLC30A1,
XBP1, NRIP1, SLC20A1, TP63, JUN, MAFB, ANPEP, TXLNA, NFKB1, SDC4, BMP2, BCL10, GCH1, FOSL2, ZNF281, FZD7, RPL37A, RELB, SCGB2A2, EPHA2, ADRB2, CXCL2, IER2, ID1, GATA3,
KLF10, CDCA4, MAD2L1BP, SNAI2, PPIF, SPP1, KRT5, JMJD6, CCNF, HBEGF, RBM15, HMOX1, CXCL8, ADM, DSG3, NRBF2, RNF19B, CITED2, CEBPD

Gene list: LJP006 HME1 3H-alvocidib-0.37
